Organism: Homo sapiens
Source: Enrichr library LINCS L1000 Chem Pert
Set type: genes differentially expressed after treatment with a drug or compound
Resource: https://clue.io/

Up-regulated or higher (103):
- NPAT (nuclear protein, coactivator of histone transcription)
- PUM2 (pumilio RNA binding family member 2)
- SMYD3 (SET and MYND domain containing 3)
- ATP6V0A1 (ATPase H+ transporting V0 subunit a1)
- INPP5D (inositol polyphosphate-5-phosphatase D)
- IGFALS (insulin like growth factor binding protein acid labile subunit)
- GYG1 (glycogenin 1)
- KAT8 (lysine acetyltransferase 8)
- NALF2 (NALCN channel auxiliary factor 2)
- DAPK1 (death associated protein kinase 1)
- ATP11B (ATPase phospholipid transporting 11B (putative))
- MAIP1 (matrix AAA peptidase interacting protein 1)
- TCF12 (transcription factor 12)
- TRAM2 (translocation associated membrane protein 2)
- STX1A (syntaxin 1A)
- ERLIN1 (ER lipid raft associated 1)
- DNAH3 (dynein axonemal heavy chain 3)
- AP1S2 (adaptor related protein complex 1 subunit sigma 2)
- DPT (dermatopontin)
- POLD4 (DNA polymerase delta 4, accessory subunit)
- IMPDH1 (inosine monophosphate dehydrogenase 1)
- CMAS (cytidine monophosphate N-acetylneuraminic acid synthetase)
- COQ8A (coenzyme Q8A)
- CLU (clusterin)
- JUN (Jun proto-oncogene, AP-1 transcription factor subunit)
- CYP51A1 (cytochrome P450 family 51 subfamily A member 1)
- NOVA1 (NOVA alternative splicing regulator 1)
- ACTL7A (actin like 7A)
- GNAI2 (G protein subunit alpha i2)
- CEP68 (centrosomal protein 68)
- OGG1 (8-oxoguanine DNA glycosylase)
- CCL25 (C-C motif chemokine ligand 25)
- MPZL1 (myelin protein zero like 1)
- NR3C1 (nuclear receptor subfamily 3 group C member 1)
- DECR2 (2,4-dienoyl-CoA reductase 2)
- TRIM13 (tripartite motif containing 13)
- DIAPH1 (diaphanous related formin 1)
- DRD2 (dopamine receptor D2)
- CD3E (CD3 epsilon subunit of T-cell receptor complex)
- CDHR1 (cadherin related family member 1)
- COL4A3 (collagen type IV alpha 3 chain)
- GDF3 (growth differentiation factor 3)
- CEP76 (centrosomal protein 76)
- ALDH1A2 (aldehyde dehydrogenase 1 family member A2)
- ASRGL1 (asparaginase and isoaspartyl peptidase 1)
- ADH5 (alcohol dehydrogenase 5 (class III), chi polypeptide)
- CLEC1B (C-type lectin domain family 1 member B)
- SLC27A3 (solute carrier family 27 member 3)
- KDM4A (lysine demethylase 4A)
- ANXA2P1 (annexin A2 pseudogene 1)
- PDE4DIP (phosphodiesterase 4D interacting protein)
- FAM149B1 (family with sequence similarity 149 member B1)
- AKTIP (AKT interacting protein)
- TBXA2R (thromboxane A2 receptor)
- FTSJ1 (FtsJ RNA 2'-O-methyltransferase 1)
- ABCC1 (ATP binding cassette subfamily C member 1 (ABCC1 blood group))
- DHX9 (DExH-box helicase 9)
- ATP8B2 (ATPase phospholipid transporting 8B2)
- ABCD3 (ATP binding cassette subfamily D member 3)
- ARIH1 (ariadne RBR E3 ubiquitin protein ligase 1)
- DYNC2LI1 (dynein cytoplasmic 2 light intermediate chain 1)
- NUDT21 (nudix hydrolase 21)
- C2CD5 (C2 calcium dependent domain containing 5)
- P2RY2 (purinergic receptor P2Y2)
- GJD2 (gap junction protein delta 2)
- ASS1 (argininosuccinate synthase 1)
- ENSA (endosulfine alpha)
- MIA2 (MIA SH3 domain ER export factor 2)
- KCNA2 (potassium voltage-gated channel subfamily A member 2)
- ANXA2P2 (annexin A2 pseudogene 2)
- ABR (ABR activator of RhoGEF and GTPase)
- CD40 (CD40 molecule)
- PPP2R5D (protein phosphatase 2 regulatory subunit B'delta)
- POLE2 (DNA polymerase epsilon 2, accessory subunit)
- CDH3 (cadherin 3)
- GRID2 (glutamate ionotropic receptor delta type subunit 2)
- TPM1 (tropomyosin 1)
- DNMT3L (DNA methyltransferase 3 like)
- TNK2 (tyrosine kinase non receptor 2)
- DENR (density regulated re-initiation and release factor)
- DSG2 (desmoglein 2)
- FBXO21 (F-box protein 21)
- WIPI1 (WD repeat domain, phosphoinositide interacting 1)
- LLPH (LLP homolog, long-term synaptic facilitation factor)
- IDUA (alpha-L-iduronidase)
- ACSF2 (acyl-CoA synthetase family member 2)
- ATG5 (autophagy related 5)
- IGFBP1 (insulin like growth factor binding protein 1)
- CAPG (capping actin protein, gelsolin like)
- COL10A1 (collagen type X alpha 1 chain)
- TBC1D9B (TBC1 domain family member 9B)
- KLK13 (kallikrein related peptidase 13)
- CRTAP (cartilage associated protein)
- CENPS (centromere protein S)
- SNCA (synuclein alpha)
- ELL (elongation factor for RNA polymerase II)
- ABHD6 (abhydrolase domain containing 6, acylglycerol lipase)
- COIL (coilin)
- ENDOU (endonuclease, poly(U) specific)
- RGS9 (regulator of G protein signaling 9)
- FZD9 (frizzled class receptor 9)
- C5 (complement C5)
- FUBP1 (far upstream element binding protein 1)

Down-regulated or lower (60):
- ACKR1 (atypical chemokine receptor 1 (Duffy blood group))
- ADAMTS2 (ADAM metallopeptidase with thrombospondin type 1 motif 2)
- AKR1C1 (aldo-keto reductase family 1 member C1)
- AKR7A3 (aldo-keto reductase family 7 member A3)
- ALOX5AP (arachidonate 5-lipoxygenase activating protein)
- AQP1 (aquaporin 1 (Colton blood group))
- ARHGAP35 (Rho GTPase activating protein 35)
- ARID1A (AT-rich interaction domain 1A)
- ARL6IP4 (ARF like GTPase 6 interacting protein 4)
- ASMT (acetylserotonin O-methyltransferase)
- ATF4 (activating transcription factor 4)
- ATG9A (autophagy related 9A)
- ATP6V0E1 (ATPase H+ transporting V0 subunit e1)
- BABAM2 (BRISC and BRCA1 A complex member 2)
- BBS4 (Bardet-Biedl syndrome 4)
- BMP15 (bone morphogenetic protein 15)
- BSPRY (B-box and SPRY domain containing)
- CALM1 (calmodulin 1)
- CDC16 (cell division cycle 16)
- CDK10 (cyclin dependent kinase 10)
- CDK6 (cyclin dependent kinase 6)
- CDKN2AIP (CDKN2A interacting protein)
- CENPC (centromere protein C)
- CEP57 (centrosomal protein 57)
- COL11A2 (collagen type XI alpha 2 chain)
- CREB3L1 (cAMP responsive element binding protein 3 like 1)
- CSNK1A1 (casein kinase 1 alpha 1)
- CXCR4 (C-X-C motif chemokine receptor 4)
- DDX10 (DEAD-box helicase 10)
- DIMT1 (DIM1 rRNA methyltransferase and ribosome maturation factor)
- DUSP6 (dual specificity phosphatase 6)
- ECEL1 (endothelin converting enzyme like 1)
- EML3 (EMAP like 3)
- ETF1 (eukaryotic translation termination factor 1)
- EXTL1 (exostosin like glycosyltransferase 1)
- FN1 (fibronectin 1)
- FOXG1 (forkhead box G1)
- HAND2 (heart and neural crest derivatives expressed 2)
- HFE (homeostatic iron regulator)
- HSPG2 (heparan sulfate proteoglycan 2)
- HSPH1 (heat shock protein family H (Hsp110) member 1)
- IFRD2 (interferon related developmental regulator 2)
- IGHM (immunoglobulin heavy constant mu)
- KCNB2 (potassium voltage-gated channel subfamily B member 2)
- KCNF1 (potassium voltage-gated channel modifier subfamily F member 1)
- KCNJ12 (potassium inwardly rectifying channel subfamily J member 12)
- LPGAT1 (lysophosphatidylglycerol acyltransferase 1)
- MELK (maternal embryonic leucine zipper kinase)
- NREP (neuronal regeneration related protein)
- POU3F1 (POU class 3 homeobox 1)
- PPEF2 (protein phosphatase with EF-hand domain 2)
- PSMB10 (proteasome 20S subunit beta 10)
- RC3H2 (ring finger and CCCH-type domains 2)
- SERPINA6 (serpin family A member 6)
- ZNF783 (zinc finger protein 783)
- ZNF79 (zinc finger protein 79)
- ZNF821 (zinc finger protein 821)
- ZNF862 (zinc finger protein 862)
- ZNHIT2 (zinc finger HIT-type containing 2)
- ZNHIT6 (zinc finger HIT-type containing 6)

Gene list: CPC006 U937 6H-cyclosporine-10.0
